# ANKRD11

Organism: Homo sapiens
Source: Harmonizome dataset LINCS L1000 CMAP CRISPR Knockout Consensus Signatures
Set type: gene perturbation
Association: gene-gene associations by differential expression of gene A following perturbation of gene B
Measurement: gene expression by L1000 assay

ankyrin repeat domain 11. This locus encodes an ankryin repeat domain-containing protein. The encoded protein inhibits ligand-dependent activation of transcription. Mutations in this gene have been associated with KBG syndrome, which is characterized by macrodontia, distinctive craniofacial features, short stature, skeletal anomalies, global developmental delay, seizures and intellectual disability. Alternatively spliced transcript variants have been described. Related pseudogenes exist on chromosomes 2 and X. [provided by RefSeq, Jan 2012] (NCBI Entrez Gene Database, 29123)

Increased expression (248):
MAGEA3, SSBP2, FGFR3, JCHAIN, PRAME, CHN1, AQP3, SELENOP, MAGEA12, CSRP3, COL7A1, NID1, RPS4Y1, TNC, SLC6A8, CHKB, DMD, IGSF3, NIBAN1, SYNGR3, CHST2, AUTS2, PRSS21, COL15A1, WFDC1,
PRDX2, NEFH, CADM1, IGFBP2, PTPRZ1, ID1, IL13RA2, ENPP2, SMARCD2, GANAB, HEY1, RPS6KA5, KIF20A, PFKL, PBX3, NES, GPM6A, ACOT7, COL4A5, SORD, ADCY3, CLCA2, PDLIM1, S100A2, LAPTM4B,
DCXR, COL6A2, C1orf115, TGFBI, XPO7, TMEM45A, PTCH1, RNF167, LAMP3, FABP1, COL6A1, HLA-DPA1, EPHB2, ZNF395, CXCL13, GARS1, REEP1, CCNF, KANK2, PCOLCE, SLC16A1, LAMA4, GPM6B, PMP22, ETFB,
CCL19, SERPINI1, DHRS11, NRN1, SELENBP1, SRD5A1, KCNJ2, COL6A3, CHEK2, NR2F1, PRKCA, GATM, PRPF19, ADARB1, C4BPA, ARHGEF12, PLTP, COL9A3, SLC25A1, WNT5A, INPP5A, COPA, CST3, ZNF652, SFTPC,
COL3A1, RTN1, LAGE3, MRPL12, NUP85, CXCL9, OGFOD3, FOXN3, FOXF1, TPX2, RASIP1, OXCT1, IL7R, AKR7A2, HLA-DRA, CDC42EP4, ENO2, PDZD2, DEFA5, MAOA, CHN2, SOX9, ADI1, CBX1, MAP2K6,
PDE2A, NDRG3, IKBKE, CXCL14, HLA-DRB6, DNASE1L3, TMEM158, FKBP10, NTRK2, CNTNAP2, GPC3, DLK1, COPS7A, AKAP8L, FXYD1, MAGEA1, GOLIM4, HSDL2, B3GNT1, CRTC3, KRT5, OLFM1, ERBB2, PIP4K2B, RPN2,
SLC6A15, FCGBP, PSMD3, SLC5A6, LIG1, CNR1, FEZ1, CCR7, LYPD3, ROBO1, RAD23B, HSD17B4, COL4A6, PDGFC, SRSF1, DMBT1, NETO2, HEPH, LMNB1, MTARC2, MCM5, SMTN, THAP7, S100B, CD82,
ERBB3, VWF, CCDC47, FGFR2, IMPA2, ACKR1, DEFA6, LANCL1, LOXL1, AQP1, PHB2, CSE1L, ANXA6, MTMR4, TP63, CH25H, HK1, VPS72, TSKU, NUCKS1, PRMT1, ZNF589, IL2RB, CPS1, NBL1,
SLC37A4, ALDOC, SHOX2, PRKAR1A, SPARC, CHMP7, LIMA1, HIC2, ETHE1, FBXL12, METTL8, KRT1, ACSL5, EFNA3, RELB, STEAP3, SDC2, MCM2, NELL2, ACP6, TPI1, EGLN3, AGGF1, SPEN, BDH1,
HDAC1, NKX3-1, TIMELESS, GABRE, EXOSC4, PBX1, PCDH9, RPS5, DCPS, COCH, ITPRID2, PCGF2, ZNF266, SUB1, CSRP2, HOXB2, SIDT2, RCAN2, CXCR4, CRKL, COL1A2, KIF3B, OLFM4

Decreased expression (249):
HSPA1A PLAAT3 EPCAM CTSD S100A8 SFRP4 LYN CXCL8 CRYAB SCGB2A1 S100P ANXA1 THBS1 LXN QPCT ARMCX1 TACSTD2 ARHGAP29 AMIGO2 SCGB1D2 KRT7 COL10A1 CCN2 G0S2 TFPI2
INHBA E2F2 NPY1R KRT19 LCN2 PITX3 GULP1 CKS2 GOLT1B CHAC1 CYBA PTPRE FIS1 CITED2 CHI3L1 CYP1B1 ASS1 SLC38A1 ASPN VAMP8 PLAAT4 ASCL1 PYCARD PKP2 MFAP5
AREG VTCN1 CYP24A1 ANXA3 FABP4 PLK2 MYO6 NOX4 ZFPM2 PTK2B PROM1 MYB ELANE STC2 CLEC11A SMURF2 YPEL5 IER5 SIRPA THBS2 GADD45A UBE2L6 BEX4 RAP2A ADGRG2
CILP BAMBI ZDHHC6 PXDN GABRP HSPA6 STEAP1 CST1 TSPYL5 PAPSS2 ESR1 FXYD2 ANKRD11 HTRA1 ADIPOQ RAP2B ALDH1A1 NEDD9 CDKN1A ADAM9 EIF6 PDZK1 SLC38A6 GPX3 PLAU
MAP7 MORC4 IPO13 MSLN CD55 TIAL1 MMP7 PPBP KRT23 ZBTB20 TTC39A NR0B1 ABLIM1 AMDHD2 CLDN7 KLF6 SPINT2 KCNJ16 GDF15 RBM47 CLDN10 HTATIP2 KHDRBS3 CXCL5 COMP
SLC6A14 PERP CLDN3 GALNT14 CYBB AOC1 MUC4 KRT81 SPON2 PAWR PPIF ATF3 SCGB2A2 CRISP3 SERPINA5 MNDA TPD52L1 GALNT3 PPFIBP1 CLIC5 NOL3 SERPINB1 SLC17A3 SULF1 AGTR1
S100A12 RGS2 AMOTL2 ITGAM NAMPT HTR2B ARHGDIB LST1 CAPN1 AEBP1 ATP5MG MIR22HG UFM1 THBS4 MAP2 HEBP2 TESC PPM1A MYBL1 BHLHE41 CDV3 DAPK1 ADIRF NT5C2 AKAP9
MICAL2 NPC2 POLR2D ICAM2 ENPP1 MBL2 KLF2 ARL4C SCN3A ANKRD1 DOK5 LAT2 DNALI1 LEPROT ATP6V1C1 SGK1 BPIFA1 SCAF4 MPO H2AC6 ESM1 S100A9 FZD6 CDH1 TMEM126B
RERGL TGFA PTGER3 PLEKHM1 COL11A1 MGAT4A PLXNC1 HGD STK38 EMX2 RRAGC HBD NOTCH1 HSPB8 AKAP12 TRAPPC6A NR2C1 NINJ2 TREM2 CTBP2 SHB CEACAM8 MSMB SLCO4C1 FRK
MERTK BBOX1 ARMCX2 SPP1 RGS10 CASP10 SLC16A4 CST6 ABAT PTEN PHLDA2 RABGGTB CLDN4 PLAAT1 BGN LILRA2 STX3 STIMATE FCN1 PLN TYROBP LYPD1 ADGRF5 MUC5B

Link: https://ncbi.nlm.nih.gov/gene/29123
